# TRIB1 knockdown 96h HT29

Organism: Homo sapiens
Source: Enrichr library L1000 Kinase and GPCR Perturbations
Set type: genes differentially expressed after knockdown, knockout, mutation or overexpression of the named gene
Resource: https://clue.io/

Up-regulated or higher (300):
AARS1, ACBD3, ADCYAP1R1, ADRB2, AFF2, AGBL2, AKIRIN2-AS1, ANGEL1, ANKRD13C-DT, AP4E1, ARFGEF2, ARHGAP1, ARHGEF26, ASAP1-IT1, ATG13, AVPR1A, BCAN, BEST2, BET1L, BLZF1, BTG4, BTN2A3P, BTRC, C1orf35, C5AR2,
CAB39L, CACFD1, CASP9, CCDC82, CCDC92, CCN5, CDH9, CDK13, CDK5RAP3, CEP104, CERK, CFAP74, CHAT, CHP2, CHST5, CLCN6, CNKSR2, CNNM2, CNOT4, COL11A2, CPT2, CRAT, CSF2, CYLC1, CYTH3,
DBT, DCAF13, DCAF8, DDIT4, DDN, DDX43, DELE1, DIAPH2-AS1, DNAJB9, DNAJC16, EDA, EDEM3, EFCAB14, EIF3F, ENGASE, EPRS1, ERAL1, ERICH1, ESS2, FGF7, FKBP6, FOXRED2, FSTL4, FYCO1, GAPDHS,
GARRE1, GBX1, GFPT1, GIT1, GM2A, GML, GNAS, GOLGA1, GOLGA6A, GOLGA8G, GP1BA, GPR6, GUCY1A2, H2AC15, H2AC17, H3C6, H4C4, H4C8, HDAC5, HKDC1, HMGCL, HMGCR, HNF4G, HOXA5, HOXC5,
HPS1, HSF2, HTRA1, IFNA16, IFNA6, IGH, IKBKE, IL21, KCNA4, KCND1, KCNJ13, KCNJ4, KIAA1654, KIR2DL1, KLHL24, KLHL25, KPLCE, KRT35, KRTAP1-3, KRTAP4-7, LAMA1, LAMTOR2, LATS1, LDAF1, LDHC,
LIM2, LIN37, LINC01565, LINC02249, LIPA, LMO7, LOC100507424, LOC441601, LOC646934, LYPLA2, LYZL6, MAGEL2, MAS1, MCF2L-AS1, MCM3AP, MED14, MGC2889, MIER2, MINK1, MOGAT2, MPIG6B, MST1L, MTHFD2, MVB12B, MYCNOS,
NEU2, NFRKB, NHERF4, NOX5, NPAT, NPHP4, NR6A1, NRP2, NSD3, NSUN7, NTN3, NXF2, OCRL, OGFOD2, OR7A17, OR7C2, OSBP, P2RX2, PCDHB1, PCDHGA9, PCDHGB5, PCK2, PDE4C, PFKFB2, PGK2,
PGRMC2, PHF1, PHF20L1, PKDREJ, POU6F1, PPARA, PPEF2, PPIA, PRDM10, PRDM2, PRKAR2A, PRLR, PRO2012, PRPS1L1, PYCR1, RAB4B, RAB7A, RAD51D, RAP1GAP, RBMXL2, REXO4, RHPN1-AS1, RNF185, RNF19A, RPA4,
RPGR, RPL23A, RPL27, RPL28, RPL37, RPL39L, RPL7A, RPLP1, RPS13, RPS14, RPS15, RPS19, RPS6KA6, RRN3P1, RSU1, RXFP3, RXRB, S100A6, S1PR2, SCAND2P, SCRN3, SCTR, SEC14L5, SHCBP1L, SIGLEC6,
SIKE1, SIPA1L3, SIRT3, SIRT4, SKIC2, SLC14A2, SLC24A1, SLC25A14, SLC25A23, SLC35A2, SLC35E1, SLC39A9, SLC45A2, SLC49A3, SLC5A4, SLC6A20, SLC6A9, SLC7A2, SMARCA4, SMPD1, SOCS7, SOS2, SPEF1, SPPL2B, SQSTM1,
ST3GAL5, STAT2, STK16, SZT2, TAF4B, TAF6L, TAS2R16, TBC1D22A, TCP11, TESMIN, TEX264, TFIP11, THRA, THRB, TMEM53, TPP1, TPT1, TRAPPC12, TRMO, TSKS, TTC23, TTC39A, UBQLN3, UBXN1, UNC5C,
USH1C, USP2, WASF3, WDR25, WDR59, WDTC1, WNT1, WNT6, XIAP, XYLB, ZBED4, ZBTB33, ZBTB40, ZBTB6, ZCWPW1, ZIM2, ZKSCAN5, ZNF224, ZNF225, ZNF391, ZNF480, ZNF507, ZNF510, ZNF75D, ZSCAN5A

Down-regulated or lower (300):
ADAM22, ADGRF1, ADRA1A, ADRA1D, AFG2B, ALDOAP2, ALX3, ANKRD53, ANP32CP, ARHGAP11A, ARIH2, ARMC6, ARMC8, ARMCX4, ATP2B3, AUNIP, AURKA, BIRC5, BLTP3B, BRCA1, BRD7P3, BRSK2, C22orf31, CACNA1G, CACNB1,
CACNG5, CADM3, CADM4, CAPN10, CAPN11, CASC3, CCDC134, CCND3, CD58, CD5L, CDC20, CDC25A, CDC25B, CDC25C, CDC45, CDKL5, CEMP1, CENPA, CENPC, CENPO, CFAP68, CFL1, CHAF1A, CHAF1B, CHRNA10,
CHRNA4, CHRNA6, CHRNB3, CHTOP, CNGB3, COLQ, CPLX2, CRACDL, CRYGC, CYLC2, CYP2A7P1, DCC, DDR1-DT, DDX56, DIDO1, DLX4, DLX6, DNTTIP2, DRD3, DSCC1, DUX4L8, E2F1, EDDM3B, EEF1A1, ELAC1,
ELOA2, EMILIN2, EPPIN, EPS15L1, ERC2-IT1, ERP44, ESRRB, EXO1, EXOG, EXOSC1, EXOSC9, F2RL3, FAM13C, FAM234B, FANCA, FETUB, FGF23, FGF6, FOXE3, FOXL1, FOXP3, FRS3, FSHR, GABRA6, GABRG2,
GABRG3, GABRR1, GALR1, GARNL3, GDAP2, GINS3, GNAI3, GNG13, GNGT1, GPC1, GPR32, GPR75, GPX5, GRID2, GRIK1, GRM1, GRM7, GTSE1, HES2, HEXA-AS1, HJURP, HLA-DRB4, HMGB1, HOXB8, HOXD12,
HOXD9, HRH2, HTR5A, HUNK, ICMT, ID2B, IFNA1, IL12A, IMPG2, INSL6, INTS15, ITGB1, KCNC4, KCNJ9, KCNQ4, KIF11, KIF18B, KIF20B, KIF24, KIF2C, KIT, KRI1, KRTAP5-9, LAMB4, LGALS14,
LGALS4, LILRP2, LINC01558, LOC100287483, LOC100294145, LOC100507164, LPAL2, LRIT1, LRRC75B, LY6G6E, MAGEB4, MAGEC3, MALT1, MAPK13, MAPK8IP3, MAPRE3, MBD2, MBOAT7, MELK, MLL4, MRPL19, MSH4, MTHFR, MTMR7, MTNR1A,
MTNR1B, MUSK, MYH15, MYO7A, NAG18, NCAPG, NECTIN1, NOL10, NPY2R, NR1I3, NRF1, NRXN3, NUDT7, NUP85, NYX, OPRM1, OR1A2, OR2H2, OR7C1, OR7E19P, OTUD7B, P2RX3, PARP1, PAX9, PAXIP1,
PBOV1, PCDH11X, PCDHB17P, PCYT1B, PDE12, PDE6A, PHF24, PLK4, PLOD3, POLR3F, POU1F1, POU3F4, POU6F2, PPAN, PPIAL4A, PRAMEF11, PRDM14, PRDM16, PREX2, PRKN, PRO2964, PSMA7, PSMC3IP, PSME1, PURG,
PWP1, PYGO1, RAB11FIP3, RAD51, RBFA, RBM48, RBMY2FP, RCE1, RDH8, RGR, RGS11, RHO, RNF8, RUNX2, SCCPDH, SCGB1D2, SCN2B, SDC1, SEC14L3, SLC25A13, SLCO1A2, SMG7-AS1, SNRPD1, SOX1, SP3P,
SPACA1, SPANXC, SPATA31C2, SRF, SRPX2, SRRT, ST3GAL4, STAMBP, STK25, STUB1, TAAR5, TACR1, TAPBP, TAS2R7, TBC1D29P, TCP10L3, TEF, TEX13A, TFDP3, TIMELESS, TIMM8A, TIMP1, TNFRSF25, TOE1, TOP3A,
TP53AIP1, TRAIP, TRMT44, TRMT9B, TRPC3, TSBP1, TTTY2, UCP3, URB1, VENTX, VN1R1, WSCD2, ZBTB48, ZBTB7C, ZGPAT, ZIC4, ZNF132, ZNF133, ZNF142, ZNF174, ZNF221, ZNF613, ZNF668, ZNF81, ZSCAN2
